Organism: Homo sapiens
Source: Enrichr library LINCS L1000 Chem Pert
Set type: genes differentially expressed after treatment with a drug or compound
Resource: https://clue.io/

Up-regulated or higher (49):
- AKAP8L (A-kinase anchoring protein 8 like)
- ANXA1 (annexin A1)
- ASS1 (argininosuccinate synthase 1)
- CD52 (CD52 molecule)
- CHAC1 (ChaC glutathione specific gamma-glutamylcyclotransferase 1)
- COL1A2 (collagen type I alpha 2 chain)
- CXCL8 (C-X-C motif chemokine ligand 8)
- DDIT3 (DNA damage inducible transcript 3)
- DDIT4 (DNA damage inducible transcript 4)
- DEFB1 (defensin beta 1)
- DNAJB9 (DnaJ heat shock protein family (Hsp40) member B9)
- DSG3 (desmoglein 3)
- EID1 (EP300 interacting inhibitor of differentiation 1)
- EMP3 (epithelial membrane protein 3 (MAM blood group))
- EYA2 (EYA transcriptional coactivator and phosphatase 2)
- FKBP14 (FKBP prolyl isomerase 14)
- FOLR1 (folate receptor alpha)
- GALNT12 (polypeptide N-acetylgalactosaminyltransferase 12)
- GSTP1 (glutathione S-transferase pi 1)
- HERPUD1 (homocysteine inducible ER protein with ubiquitin like domain 1)
- JMJD6 (jumonji domain containing 6, arginine demethylase and lysine hydroxylase)
- KIF5C (kinesin family member 5C)
- LBH (LBH regulator of Wnt signaling pathway)
- LTBP3 (latent transforming growth factor beta binding protein 3)
- LTF (lactotransferrin)
- MAGEA3 (MAGE family member A3)
- MAP1LC3B (microtubule associated protein 1 light chain 3 beta)
- ME1 (malic enzyme 1)
- NFIL3 (nuclear factor, interleukin 3 regulated)
- NPR3 (natriuretic peptide receptor 3)
- PDZK1IP1 (PDZK1 interacting protein 1)
- POSTN (periostin)
- RCN1 (reticulocalbin 1)
- RHOQ (ras homolog family member Q)
- S100A7 (S100 calcium binding protein A7)
- S100A8 (S100 calcium binding protein A8)
- S100A9 (S100 calcium binding protein A9)
- SCGB2A1 (secretoglobin family 2A member 1)
- SEL1L3 (SEL1L family member 3)
- SERPINB13 (serpin family B member 13)
- SLC2A1 (solute carrier family 2 member 1)
- SPINK2 (serine peptidase inhibitor Kazal type 2)
- SPP1 (secreted phosphoprotein 1)
- SPRR3 (small proline rich protein 3)
- TNC (tenascin C)
- TNNC1 (troponin C1, slow skeletal and cardiac type)
- TSC22D3 (TSC22 domain family member 3)
- VTCN1 (V-set domain containing T cell activation inhibitor 1)
- YPEL5 (yippee like 5)

Down-regulated or lower (56):
ADCY1, ADH1B, AHR, ALOX5, AMOTL2, APOD, ARHGAP29, ARHGDIB, AURKA, AZGP1, BEX1, CAMK2N1, CCN1, CCN2, CCNB1, CCNE2, CCNF, CD24, CD36, CEP15, CPB1, CTSH, DDX17, DMXL2, EED,
EPB41L3, FABP4, FOSL1, FOXA1, GIMAP6, ITGB1BP1, LAMP3, LEF1, LSM6, MAT2A, MMD, NBEA, NID1, NR2F1, PLIN2, PTGER4, RNASE1, RRM2, SNX10, SPATS2L, SST, TBP, THBS1, TM4SF1, TMEM176B,
TOX3, TPD52, TSEN2, TSPAN12, ZBTB18, ZNF217

Gene set: LJP006 LNCAP 3H-NVP-TAE684-10
